Organism: Homo sapiens
Source: Harmonizome dataset Carcinogenome Chemical Perturbation Carcinogenicity Signatures
Set type: small molecule perturbation
Association: gene-small molecule perturbation associations by differential expression of gene following small molecule perturbation
Measurement: gene expression by L1000 assay

Increased expression (13):
PPP1R13B, CARMIL1, ETS1, CYCS, MEST, EDN1, BAD, GALNT12, TESK1, SORBS3, USP13, PCBP4, HIRIP3

Decreased expression (28):
- LDHD (lactate dehydrogenase D)
- DNM1L (dynamin 1L)
- ITFG1 (integrin alpha FG-GAP repeat containing 1)
- IARS2 (isoleucyl-tRNA synthetase 2, mitochondrial)
- ST6GALNAC2 (ST6 N-acetylgalactosaminide alpha-2,6-sialyltransferase 2)
- CNDP2 (carnosine dipeptidase 2)
- PSMB8 (proteasome 20S subunit beta 8)
- PKIG (cAMP-dependent protein kinase inhibitor gamma)
- LAGE3 (L antigen family member 3)
- ATP6V1D (ATPase H+ transporting V1 subunit D)
- TLE1 (TLE family member 1, transcriptional corepressor)
- NRIP1 (nuclear receptor interacting protein 1)
- DHRS7 (dehydrogenase/reductase 7)
- HEATR1 (HEAT repeat containing 1)
- YTHDF1 (YTH N6-methyladenosine RNA binding protein F1)
- NPDC1 (neural proliferation, differentiation and control 1)
- ACAA1 (acetyl-CoA acyltransferase 1)
- OXA1L (OXA1L mitochondrial inner membrane insertase)
- PLEKHJ1 (pleckstrin homology domain containing J1)
- SLITRK3 (SLIT and NTRK like family member 3)
- NANOS3 (nanos C2HC-type zinc finger 3)
- AZGP1 (alpha-2-glycoprotein 1, zinc-binding)
- HLA-DMA (major histocompatibility complex, class II, DM alpha)
- ALDH2 (aldehyde dehydrogenase 2 family member)
- ITGB1BP1 (integrin subunit beta 1 binding protein 1)
- TLCD3A (TLC domain containing 3A)
- ITGAX (integrin subunit alpha X)
- HIBCH (3-hydroxyisobutyryl-CoA hydrolase)

Gene set: CRCGN011_HEPG2_24H:F07
DMSO perturbation at 24 h in HEPG2 (Carcinogenome)
